Organism: Homo sapiens
Source: Enrichr library LINCS L1000 Chem Pert Consensus Sigs
Set type: genes differentially expressed after treatment with a drug or compound
Resource: https://maayanlab.cloud/sigcom-lincs/#/Download

Up-regulated or higher (242):
ITGA6, LAMA4, SELENOP, ERAP2, RBM39, CRIP2, SH3YL1, FKBP5, NCAPG2, SIRT5, COPS7A, SORL1, OSBPL3, IFRD2, SYNE2, XRCC5, L1CAM, ROBO1, SPRR1B, AUTS2, DSC3, CXCL14, SEMA5A, PLS3, SDC2,
SLIRP, P3H2, F13A1, PRAME, FASTKD1, HACD2, LANCL1, SMYD2, PODXL, PLEKHA1, CBS, HSD11B2, COL18A1, ABLIM1, SPINK4, IL15, CEBPA, CRIP1, ODC1, S100A9, SLC38A2, MMADHC, MECOM, ACKR3, CCNB1,
MAP7, CYB5R1, LIMS1, ADGRG6, VWF, FZD5, TSNAX, BPHL, ITIH5, PRPF4, CLEC2B, LAMP3, ADD3, PIK3C2B, GGPS1, MRPS27, MCCC2, EIF2S3, ZNF395, DMAC2L, DEFB1, CTSV, UCP2, NEBL, ADIRF,
RAPGEF2, FCGBP, CLC, LAPTM4B, COL9A3, CLTB, SLPI, TSC22D3, AQP3, EMX2, KLF4, WASHC4, USP7, LRRC17, ADRA2A, CAST, ST13, RHCG, DNAJA3, CPS1, NDC80, AHCY, WFDC1, NVL, CEACAM5,
TXNDC9, ERG, SURF1, HBB, STAR, TOMM20, CEP70, LRRFIP1, DLD, PBK, KLK10, ESRP1, SLC35A5, RCAN1, UFSP2, PPP3CA, EIF5A, EIF2S1, TFRC, DLK1, KLF5, STAP1, RPS5, SCGB1D2, TFPI,
SNX13, ZBTB16, POLR1D, KLK6, ESR1, CNOT4, RND3, MTUS1, SLC39A8, LSM5, EEF1A2, MATN2, MAL, RBM34, NMU, IMPA2, NEDD9, SMAD1, CD40, CYP4B1, VAMP8, EDN3, MX2, HSPA2, PTGER2,
FABP1, GMDS, CHPT1, NUP37, BAG1, TMPRSS2, PPL, SPARCL1, ASS1, BCL11A, CLIC5, CCNB2, PALMD, DAXX, LY6D, SLC1A1, TMT1A, KRT13, CA2, KRT20, SSBP1, RPP40, TARBP1, CXADR, CFD,
FZD10, DEFA5, IARS2, ID1, FOXG1, SCGB2A2, MUC2, ACSL1, CYFIP2, BLNK, CES2, MBNL2, S100A14, CSGALNACT1, HEY1, RASL11B, DDAH2, REV1, CD55, TYRP1, LGALS4, FGFR2, FGFR3, SCNN1A, PWP1,
UBAP2, ITM2C, ARHGAP6, INSR, SERPINB5, MRPL39, TGFBR3, LTB, TPD52, MSLN, KIF5C, LIAS, COLEC11, MCAM, NPTX2, MGLL, PUS7, PTCH1, SHLD2, CENPU, SCGB2A1, IMPDH2, NNMT, RETREG1, PLAC8,
CHN1, ELANE, ARNT2, AMMECR1, PRKACB, TBCE, STOM, CD93, KLK8, GPM6B, DSG3, AQP1, ST6GAL1, CENPF, PEG3, IGFBP2, CD69

Down-regulated or lower (247):
MAP7D1, MXRA7, CXCL10, FXYD5, RNF128, ACTA2, ZBTB20, ALDH1A3, GLRX, HMGA2, STK26, DUSP6, FN1, CXCL8, ITGA3, INHBA, LGMN, KCNJ16, PAX6, LTF, PTHLH, MAMLD1, CHPF2, NPIPB3, PSTPIP2,
STAM, UBB, MMP9, APOD, B4GALT5, PPIF, VCAN, TMEM158, CD48, PTGS2, ZEB2, FGG, LGALS3BP, LCP2, ETV5, PHC2, MAP4K5, IGFBP6, SLC16A2, FOSL1, KCNMB1, PNMA2, LRRC59, UBE2D1, SERTAD2,
SYT11, CES1, BAG3, DUSP2, IFI16, JMJD1C, SNAP25, PLOD2, POSTN, ECHDC2, CD8A, ADCY7, FHOD3, DLC1, CCND2, ANXA5, GEM, LSP1, RELN, PENK, FADD, CALCA, IER3, FHL1, GSDME,
TFPI2, DUSP4, PDZK1, COG7, GOLT1B, GAS1, MYC, KDM5D, NAV3, TRAPPC3, ARHGDIB, TMED7, ITGAV, ADAM12, TMC5, VEGFC, RPS4Y1, KDELR3, DUSP5, NR0B1, E2F2, NKG7, PTPRE, BPIFA1, GPX7,
PXDC1, TVP23B, GATA6, IL1A, RGS4, SULF1, ARPP19, HAS2, GLIPR1, FZD2, FAP, CXCL13, HACD1, SCG5, PAM, TGM2, SMTN, SOX9, ARMCX1, CP, PPP1R3C, MDK, CNN1, UCHL1, MICAL2,
EFHD2, EAPP, SLC37A4, KCTD12, SNX7, ATP13A3, WNT5B, SGMS1, P4HA1, KRT19, MYOF, SPRY2, LGALS1, ALCAM, KLF10, TNIK, ZNF22, GLA, THBS1, SPTSSA, BEX1, CXCL9, TFAM, ST3GAL6, SOCS6,
TIPARP, NKX2-2, NPY, ABL1, IRF4, PLAU, GBP1, IFT20, IL2RG, PCP4, SOAT1, RASSF4, GPRC5A, CDH2, SV2C, ITGBL1, MEIS2, PLXNC1, FEM1C, CAVIN3, CHI3L1, BEX3, F2R, PTN, TIMP3,
SPART, IDS, PFN2, BEX4, COL4A6, DPYSL2, ARMCX6, GLS, CCN2, CCR5, PCDH7, TIMP1, PHLDA2, MAGED1, GZMA, EPB41L3, COL4A5, YTHDF3, AMIGO2, SIRPA, ARMCX3, SUB1, SEC24D, SPRED2, PDE4A,
CTSB, SRGN, MLLT11, PIK3R1, RP2, CREB3L2, SPAG4, RBPMS, PHLDA1, ACSL4, PDE4DIP, EGR2, ATP7A, CITED1, SPOCK1, IKBKE, RAB7A, ACTG2, STEAP1, LCN2, SLC19A2, ADAM9, CCN1, RPRD2, MEAF6,
ADO, SLC7A7, TCEAL9, TNC, PAGE4, ITGAE, NCF2, GCLM, WASL, ATXN1, CYP1B1, EVI5, P4HTM, PDLIM4, G0S2, TPBG, PIP, RIN2, PEG10, MAP4K4, DKK1, PPM1B

Set: Acrylonitrile
